Organism: Homo sapiens
Source: Harmonizome dataset Tahoe Therapeutics Tahoe 100M Perturbation Atlas
Set type: drug perturbation
Association: gene-drug perturbation associations by differential expression of gene following drug perturbation
Measurement: gene expression by RNA-seq

Increased expression (100):
ERO1A, ASPH, POTEF, NDRG1, UBA6, HSP90AA1, FTL, YWHAZ, CTNNB1, TSC22D2, BHLHE40, HIF1A, RNF145, LAMB3, EZR, RBM25, ADAM9, CTSB, EIF4G2, PPP2R2A, MSN, ZFP36L1, HSP90AB1, TXNRD1, NAMPT,
FAM3C, TFG, MYH9, TXNIP, PTMA, SLMAP, BNIP3L, NPEPPS, GPRC5A, ITGA2, DHX15, NPM1, HSPA8, LAMC2, RBM39, RICTOR, FAM162A, NCKAP1, PLAUR, IFI27, ABCA1, MT2A, PGK1, MARCHF6, ELF3,
RIOK3, DSPP, MATR3, RAD23B, HNRNPA2B1, TPM3, HNRNPU, B4GALT5, DHX9, MIER1, SDC4, UGCG, UBR5, CAPZA2, ITGB1, MAP4K5, TRIO, ATP13A3, UBC, CAPZA1, FXR1, SREK1IP1, SREK1, YBX3, DSG2,
CCNL1, H1-0, MAP1B, SFTPA2, MAL2, DUSP10, CD47, SEMA3A, RSRC2, KMT2E, FNBP1L, USP3, HNRNPM, HNRNPDL, PCBP2, ARHGAP29, CALR, PDIA6, RTN4, GPX4, UBE2D3, WAC, LUC7L3, CNBP, SEPTIN7

Decreased expression (100):
SAMD4A, ZSWIM6, EXT1, EFNA5, ACTG1, HSP90B1, ABTB2, VCL, LIMCH1, TPT1, GBE1, FNIP1, LPP, MYO1E, ALCAM, INTS6, FBXO34, NAV2, PDLIM5, CANX, PALLD, ARHGAP20, TTC3, SEC31A, ARIH1,
RPL9, RPL35A, RCOR1, FNDC3B, GRB10, ARHGAP5, RPS25, PABPC1, CD109, TIMP2, GFPT1, CDK13, GNAS, MICAL3, RPS24, CTBP2, RPL23, AGAP1, CERT1, RPL30, EIF1, GOLGB1, RPL34, DPYSL2, HERC4,
MON2, CEP350, PPP1R13B, RPLP0, UBAP1, ERN1, TAOK1, OCLN, KDM2A, NUFIP2, RPLP1, RPS13, ARF4, GNB1, ELF2, ANKRD17, CASK, WWTR1, SMAD3, ARF1, TJP1, RPS23, GAPDH, MDM2, WARS1,
LRCH3, FAM114A1, RABGEF1, BLZF1, RERE, PIK3C2A, NF1, RAB5A, KDM4B, ASH1L, EEF1D, SH3KBP1, MRPS6, SCFD1, ATOSA, COPB1, LOXL2, ATP11A, CLIC4, RAB7A, NCOA7, USP53, FAM193A, MAP3K13, ANKHD1

Gene set: Ixazomib citrate_NCI-H2347
Ixazomib citrate perturbation in NCI-H2347 cell line (Tahoe Therapeutics)
